# Furosemide_LS 180

Organism: Homo sapiens
Source: Harmonizome dataset Tahoe Therapeutics Tahoe 100M Perturbation Atlas
Set type: drug perturbation
Association: gene-drug perturbation associations by differential expression of gene following drug perturbation
Measurement: gene expression by RNA-seq

Furosemide perturbation in LS 180 cell line (Tahoe Therapeutics)

Increased expression (100):
HSP90B1, SLC12A2, AHNAK, VEGFA, FAT1, SPTBN1, HSPA5, NDRG1, P4HA1, ONECUT3, RPS8, FTH1, GFPT1, TXNIP, EZR, ATP1B1, ENO1, RPS12, TPT1, DSPP, CANX, H1-0, ERC2, DSG2, GOLGA4,
TTC3, CALR, NEBL, GAPDH, ATXN1, PABPC1, KLF5, FAM13A, HSPA8, EIF4G2, HSP90AB1, BTBD9, MUC13, ZNF292, EEF2, AFF1, MT2A, TMSB4X, KDM3A, PDIA4, RPS3, NAP1L1, RPS27A, TNFRSF10B, ANXA2,
RPL26, ETS2, RPL13A, ARHGAP5, P4HB, GOLGB1, RPS6, MXI1, SRRM2, ANXA1, LMO7, TGFBR2, B2M, EEF1A1, ERO1A, KLF6, RAB1A, EIF1, SQSTM1, AFDN, CADPS, BNIP3, RHPN2, BACE2, MBNL2,
OGA, RPL37A, PARD3B, PIGR, ANKRD11, IQGAP1, EMP1, PFKFB3, HNRNPA2B1, NEDD9, MTDH, ERRFI1, SF3B1, DSCAM, PDIA3, CD2AP, BNIP3L, RPL28, CEMIP2, EPCAM, RPS2, BHLHE40, NFIA, FNDC3A, RPL36

Decreased expression (100):
- TMSB10 (thymosin beta 10)
- NPSR1 (neuropeptide S receptor 1)
- VCL (vinculin)
- NALF1 (NALCN channel auxiliary factor 1)
- POTEF (POTE ankyrin domain family member F)
- MUC6 (mucin 6, oligomeric mucus/gel-forming (gene/pseudogene))
- GREB1L (GREB1 like retinoic acid receptor coactivator)
- GRIN2B (glutamate ionotropic receptor NMDA type subunit 2B)
- S100A6 (S100 calcium binding protein A6)
- HMGA1 (high mobility group AT-hook 1)
- CD55 (CD55 molecule (Cromer blood group))
- PHLDA1 (pleckstrin homology like domain family A member 1)
- LAMA4 (laminin subunit alpha 4)
- ANTXR2 (ANTXR cell adhesion molecule 2)
- PDLIM5 (PDZ and LIM domain 5)
- B4GALNT3 (beta-1,4-N-acetyl-galactosaminyltransferase 3)
- F3 (coagulation factor III, tissue factor)
- TFF3 (trefoil factor 3)
- KRT18 (keratin 18)
- PSD3 (pleckstrin and Sec7 domain containing 3)
- RPLP1 (ribosomal protein lateral stalk subunit P1)
- MUC17 (mucin 17, cell surface associated)
- RAB10 (RAB10, member RAS oncogene family)
- SLC35F3 (solute carrier family 35 member F3)
- KLK10 (kallikrein related peptidase 10)
- GPHN (gephyrin)
- KRT19 (keratin 19)
- RNF217 (ring finger protein 217)
- FERMT1 (FERM domain containing kindlin 1)
- RPS24 (ribosomal protein S24)
- LSAMP (limbic system associated membrane protein)
- PITPNC1 (phosphatidylinositol transfer protein cytoplasmic 1)
- MAML2 (mastermind like transcriptional coactivator 2)
- SLCO1B3 (solute carrier organic anion transporter family member 1B3)
- FOSL1 (FOS like 1, AP-1 transcription factor subunit)
- LOC102724023 (glutamine amidotransferase class 1 domain containing 3B)
- MUC5AC (mucin 5AC, oligomeric mucus/gel-forming)
- FUT8 (fucosyltransferase 8)
- ATP5F1B (ATP synthase F1 subunit beta)
- PERP (p53 apoptosis effector related to PMP22)
- CBX3 (chromobox 3)
- UQCRQ (ubiquinol-cytochrome c reductase complex III subunit VII)
- CALB1 (calbindin 1)
- HSPD1 (heat shock protein family D (Hsp60) member 1)
- SLCO1B3-SLCO1B7 (SLCO1B3-SLCO1B7 readthrough)
- INSIG1 (insulin induced gene 1)
- SERPINB1 (serpin family B member 1)
- ACTN4 (actinin alpha 4)
- FLNB (filamin B)
- LRCH1 (leucine rich repeats and calponin homology domain containing 1)
- BCAT1 (branched chain amino acid transaminase 1)
- IGFL2 (IGF like family member 2)
- RCOR1 (REST corepressor 1)
- PRSS3 (serine protease 3)
- PKM (pyruvate kinase M1/2)
- DNAJC15 (DnaJ heat shock protein family (Hsp40) member C15)
- RAP1B (RAP1B, member of RAS oncogene family)
- KRR1 (KRR1 small subunit processome component)
- VMP1 (vacuole membrane protein 1)
- GMDS (GDP-mannose 4,6-dehydratase)
- TPM1 (tropomyosin 1)
- SLC20A1 (solute carrier family 20 member 1)
- DLG1 (discs large MAGUK scaffold protein 1)
- PALLD (palladin, cytoskeletal associated protein)
- DIAPH3 (diaphanous related formin 3)
- MLEC (malectin)
- ATP8A1 (ATPase phospholipid transporting 8A1)
- TUBA1B (tubulin alpha 1b)
- NOSTRIN (nitric oxide synthase trafficking)
- PHGR1 (proline, histidine and glycine rich 1)
- SRSF11 (serine and arginine rich splicing factor 11)
- CYB5R3 (cytochrome b5 reductase 3)
- PHLDB2 (pleckstrin homology like domain family B member 2)
- DIP2B (DIP2 acetate--CoA ligase B (putative))
- WLS (Wnt ligand secretion mediator)
- NRXN3 (neurexin 3)
- MPRIP (myosin phosphatase Rho interacting protein)
- LUZP1 (leucine zipper protein 1)
- ST3GAL1 (ST3 beta-galactoside alpha-2,3-sialyltransferase 1)
- SLC20A2 (solute carrier family 20 member 2)
- MYH14 (myosin heavy chain 14)
- EGR1 (early growth response 1)
- SAMD5 (sterile alpha motif domain containing 5)
- TFF1 (trefoil factor 1)
- LBR (lamin B receptor)
- TPM4 (tropomyosin 4)
- ABLIM1 (actin binding LIM protein 1)
- APBB2 (amyloid beta precursor protein binding family B member 2)
- MUC5B (mucin 5B, oligomeric mucus/gel-forming)
- RAD51B (RAD51 paralog B)
- SH3BGRL3 (SH3 domain binding glutamate rich protein like 3)
- SMAD2 (SMAD family member 2)
- HDAC2 (histone deacetylase 2)
- SH3D19 (SH3 domain containing 19)
- TUBB (tubulin beta class I)
- LGALS3 (galectin 3)
- RESF1 (retroelement silencing factor 1)
- PTMA (prothymosin alpha)
- PCDH9 (protocadherin 9)
- THSD4 (thrombospondin type 1 domain containing 4)
